MAP2K3 OE MOUSE GSE3530 SAMPLE 2709
Mus musculus, KEA3, kinase perturbations GEO library

Content: genes that change after a single kinase is perturbed (GEO study)

Genes (271):
Fmc1, Atp5mj, 6720475J19Rik, Depp1, Morf4l1-ps1, Abcc9, Abracl, Acaa2, Acadl, Acadm, Acads, Acadvl, Acat1, Aco2, Acot13, Acss1, Actc1, Adgrf5, Akr1b1, Aldh6a1, Amd1, Ano10, Apbb1, Apoo, Aqp1,
Art3, Asb10, Asb11, Asb2, Atp5f1a, Atp5f1b, Atp5f1c, Atp5f1d, Atp5f1e, Atp5mc1, Atp5mc3, Atp5me, Atp5mf, Atp5mk, Atp5pb, Atp5pd, Atp5pf, Atp5po, B2m, Bckdhb, Bri3, Bsg, C3, Ca14, Cav1,
Cavin2, Ccng1, Cd36, Cd74, Ces1d, Chchd10, Chchd2, Cish, Ckm, Ckmt2, Cluh, Cmya5, Coq7, Coq9, Cox4i1, Cox5a, Cox5b, Cox6a2, Cox6b1, Cox6c, Cox7a1, Cox7a2, Cox8b, Coxfa4, Cpeb3,
Cpt2, Crip2, Cs, Rtl8a, Cyc1, Cycs, Gatd3a, Dbp, Ddit4, Decr1, Dgat2, Dhrs11, Dhrs7c, Dmpk, Dnajc15, Doc2g, Ech1, Echs1, Eci1, Eci2, Efnb3, Egln1, Eno3, Etfa, Etfb,
Etfdh, Fabp4, Fam174b, Fblim1, Fhl2, Fh1, Fndc5, Fsd2, Fth1, Glrx5, Gm10221, Gm10293, Gm13430, Gm3150, Gm4076, Gm4354, Gm5526, Gm6402, Gm8225, Gmnn, Got1, Gpihbp1, Gstk1, H2-Eb1, H2-L,
Hadh, Hadha, Hadhb, Hba-a2, Hbb-b1, Hcfc1r1, Herpud1, Hhatl, Hibadh, Hjv, Hopx, Hrc, Hspa5, Hspd1, Idh2, Idh3g, Iscu, Ivd, Ldhb, LOC100505088, Lpl, Ly6c1, Macrod1, Maob, Mb,
Mdh2, Mgst3, Micos10, Mid1ip1, Mlf1, Ifi211, Mov10l1, Mpc2, Mrpl28, Mrpl39, Mtfp1, Myl2, Myl3, Myl7, Mylk4, Myom2, Myzap, Ndufa1, Ndufa10, Ndufa11, Ndufa12, Ndufa13, Ndufa2, Ndufa3, Ndufa5,
Ndufa6, Ndufa7, Ndufa8, Ndufa9, Ndufab1, Ndufb10, Ndufb11, Ndufb2, Ndufb4, Ndufb7, Ndufb8, Ndufb9, Ndufc1, Ndufs1, Ndufs2, Ndufs3, Ndufs5, Ndufs6, Ndufs7, Ndufs8, Ndufv1, Ndufv2, Ndufv3, Nme2, Nnt,
Nudt8, Oaz1, Oxct1, Pah, Pdhb, Pdk2, Pfkm, Pgam2, Phyh, Pink1, Pkm, Plin3, Plin5, Ppara, Ppm1k, Pptc7, Prdx5, Psap, Psme1, Ptgds, Pxmp2, Pygm, Rap1gap2, Rbp7, Rcan2,
Reep5, Retreg1, Rgs5, Rhob, Rpl3l, Rps14, Rps2, Sdha, Sdhb, Sdhc, Sdhd, Selenbp1, Slc25a11, Slc25a20, Slc25a3, Slc25a34, Slc25a4, Sod2, Sord, Srl, Stard7, Sucla2, Suclg1, Tcap, Tecr,
Timp3, Tle5, Tma7, Tmem205, Tmx1, Tnnc1, Tnni3, Tsc22d1, Ttll1, Tuba4a, Uba52, Uqcr11, Uqcrb, Uqcrc1, Uqcrc2, Uqcrfs1, Vdac1, Vdac3, Vegfb, Yipf7, Zbtb16
